# PRKG2

Organism: Homo sapiens
Source: Harmonizome dataset LINCS L1000 CMAP CRISPR Knockout Consensus Signatures
Set type: gene perturbation
Association: gene-gene associations by differential expression of gene A following perturbation of gene B
Measurement: gene expression by L1000 assay

protein kinase, cGMP-dependent, type II. This gene encodes a protein that belongs to the serine/threonine protein kinase family of proteins. The encoded protein plays a role in the regulation of fluid balance in the intestine. A similar protein in mouse is thought to regulate differentiation and proliferation of cells in the colon. Alternate splicing results in multiple transcript variants. [provided by RefSeq, Sep 2013] (NCBI Entrez Gene Database, 5593)

Increased expression (250):
TIMP3, ID1, ANOS1, A2M, CXCL9, MPZL2, H2AZ2, LIMCH1, DPYSL3, RGCC, CPE, CHST1, RNASE1, NTRK2, CLEC7A, FABP4, CYP4B1, MAP7, ADGRF5, PTK2, SFTPD, SPARCL1, PBX1, GAS1, HLA-DQA1,
NVL, SFRP4, SEPTIN10, CDH5, OSBPL10, PMM2, COL4A5, PDLIM3, JCHAIN, GPC3, ABLIM1, S100A2, VWF, FBLN1, IDO1, CACNA2D2, SPRY1, FRY, NELL1, HOPX, KIF20A, CILP, CELSR1, RERE, PLA2G2A,
COPS7A, SCNN1A, CD93, MEX3D, COL3A1, NDNF, IGF1, CADM1, ASPN, FRZB, MB, COL15A1, NBL1, ACKR3, LPAR6, PEG10, RTN1, GIMAP6, MECOM, C1QA, PLXNC1, SFTPC, CD320, MEIS1, LMO3,
RPS6KA5, PTGIS, TMT1A, PLN, SFTPB, MSLN, BTG2, ST6GAL1, AKR1C2, KAZN, BCAT2, COLEC12, CALD1, ST6GALNAC5, SCGB1A1, CYP2B6, PODXL, REEP1, DHCR24, EPHX1, TNNC1, FOLR1, GCHFR, GBP1, NR2F1,
SLC7A8, GIMAP4, TMSB15A, PACSIN2, EXPH5, AKR7A2, EGFL6, PTPRD, CCNB1, GZMA, SLIT2, TAGLN, C1QB, GUCY1A1, MYH11, ARHGDIB, ARMCX2, THBD, CDS1, CCR5, ADH1B, TBC1D9, ADAMTSL3, ITGA6, AKR1C1,
RAD23B, ALDH3A2, HLA-DPA1, SUB1, ANGEL2, TMEM204, KCNS3, MAP3K5, FGL2, TMEM165, CPB1, SFTPA2, PRELP, MEST, EXT1, MS4A4A, NXN, TTN, AOC3, SLC34A2, TMCC1, LAMA4, DEGS1, SLC25A11, ITGAE,
NR2F2, ABCG1, RXRA, SNX7, PPL, DPT, CAVIN2, SDC1, PIP, PMP22, PALMD, PHTF2, PSMD10, MEIS2, GANAB, RGL1, FXYD6, RGS5, KDR, FBN1, WFDC2, AZGP1, CASD1, CLIC5, CCNB2,
OGDH, SOX11, NUCKS1, MANSC1, LPP, TNS3, TIE1, SPRED2, MACF1, PER3, RARRES2, CCR1, RPS6KA2, EDNRA, TCF4, NAV2, INPP5A, ZBED2, EIF4G1, SPON1, BCL6, SPTSSA, HAT1, MN1, PLXNA2,
RTN2, SLC6A8, RNF144A, PDZD2, PRKDC, MYH10, MEF2C, TARDBP, DNAJA3, HMGCS1, ICMT, DOCK4, ALDH1A1, CXCL10, MSMO1, HOXA5, ZNF395, ATP11B, MAF, FBLN5, PBK, MTUS1, COL10A1, KCTD12, SVIL,
SGMS1, FBXO21, ATP2A2, SEMA3C, LRIG1, KLHL23, PDGFD, FCER1A, NUAK1, TNNI2, OLFML1, CDK14, GIMAP5, ARG2, SERPINF1, PAFAH1B1, COMP, AUTS2, SLC44A4, CCR2, LUM, FEN1, SKP2, OGN, TGFB1I1

Decreased expression (248):
CTSG HSPA1A CXCL8 ELANE DEFB1 DKK1 CYBA PUF60 HPRT1 BEX1 PITX3 TM4SF4 TENT5A GRN CA2 CXCL5 BTG1 RCAN1 AOC1 TNIP1 AZU1 STC2 S100A10 MAGEA3 ATF3
PROM1 NT5E RNASE2 FGB GLDC DMTF1 CXCL3 MT1H SERPINB2 MT1G SATB2 HSPB1 CHAC1 S100A12 TUBB2A MICB SMAD3 MPO IFI6 ISG15 AKAP12 RAMP1 S100A9 S100P MVP
KCNJ16 HSPA2 G0S2 PLK1 ERAP2 MT1HL1 PRTN3 IER3 HAL PLIN2 HTATIP2 HBD PMAIP1 PDCD4 SMAGP TESC ATP5PD LTF HMGA1 LCN2 UGCG MT2A DDIT3 NRCAM MX1
CLEC11A S100A8 TFPI2 MS4A3 CDKN1A TFF1 MT1X ITM2C REG1A HMOX1 CRYAB MMD SCPEP1 IRF7 LY6D SNHG32 TNFAIP3 POLR2I IFI27 CHPT1 UBE2L6 VDAC1 IGF2BP2 JPT1 TPBG
MUC5AC SMOX ABCG2 AHCY RPS27L PSMB8 BPGM PPA1 ISG20 ECM1 MYO1C RELB RNASE3 POPDC3 HOXB7 S100A7 UGT2B28 LGALS4 MAP1LC3B ADA LGALS3 PCDH9 CEMIP FXYD2 CHGB
SLC67A1 LIF ASS1 BUD31 ATOX1 EGR1 CTSZ MRPL18 RRAGD HOMER1 TM4SF20 EIF2S3 CALCOCO2 GRB7 TUBB2B CFD CYP3A5 QPCT HSD17B2 MT1F CA12 HOXC6 MAGEA1 AREG ZIC1
PHF11 BAMBI ADM TCL1A ARL14 SPINK1 PBLD IGFBP2 CHMP2A FAM111A GABARAPL1 ALAS2 RHCG COL9A3 RIPK2 BMP2 HNRNPL KLK5 ITCH MGAM POLG2 CLTB BCL3 PAPPA TARP
SLC18A1 ERP44 PLAUR IFI35 CSNK2A2 ARPC4 EDN3 PKD1P1 HSPB8 XBP1 DAXX HSD17B11 HERC5 MX2 MYB FXYD5 PLAAT3 PLPPR4 TBCB IRS2 EGR3 ANXA2P2 UCHL1 LYST YPEL5
BOP1 EEF1D GPR137B IFIT3 SLC4A1 GULP1 CDH17 TAC1 PARP12 FOXD1 MEN1 MXI1 COX6A1 HSF1 FGFR1 ASXL2 ATG3 SPATA2L KRT1 DNAJC6 GOLGA8A NOP53 OLFML3 OFD1 PMP2
DEFA4 TGIF1 ARID5B SLC1A1 H2BC5 RAB8B PSMD4 COX5B TDRD7 MAGEA10 BIRC3 IFT20 ALDOB PDZK1 LGALS3BP CXCL12 OXTR HSPH1 SP100 AFF1 IGLL1 RELN LRRN3

Link: https://ncbi.nlm.nih.gov/gene/5593
